iopromide
Homo sapiens, DSigDB

Evidence: expression signature from Connectivity Map microarrays

Down in HL60 cells (5):
HOXA10-HOXA9, HOXA9, MIR196B, MTCL2, SSX2IP

Up in HL60 cells (193):
AAK1, ABCB1, ABCB4, ABO, ADAM22, ADAM3A, ADAMTS2, ADCY8, ADRA1D, AFDN, AKAP17A, AKAP5, ALDOAP2, ALDOB, ANK3, ANKRD40CL, ATP6AP2, AZGP1, BCL2L1, BMP8A, BRAP, CA4, CALML3, CAVIN3, CC2D1A,
CD24, CD6, CDH6, CEACAM1, CLEC10A, CORT, CYP7B1, DMP1, DNAJB12, DSPP, DUX3, DUX4, DUX4L2, DUX4L3, DUX4L4, DUX4L5, DUX4L6, DUX4L7, DUX4L8, EEA1, EGR4, ENPEP, ERG28, EVI5, FKBP5,
FLRT3, FLT3LG, FRMD4B, FST, GABBR2, GAGE1, GAGE12C, GAGE12D, GAGE12E, GAGE12F, GAGE12G, GAGE12H, GAGE12I, GAGE12J, GAGE2A, GAGE2B, GAGE2C, GAGE2D, GAGE2E, GAGE3, GAGE4, GAGE5, GAGE6, GAGE7, GAGE8,
GJB3, GRM8, GTPBP4, H2AC10P, HMGB1P17, HMGB3P30, HOXD10, HTR7P1, IFT74, IL1RN, IL37, IL4, IL7, KCNB2, KCND3, KCNJ13, KCNN3, KIF25-AS1, KRT20, KRT23, KYNU, LARGE1, LIMD1, LOC100996724, LOC100996761,
LOC57399, LOC653513, LRTM1, MAB21L2, MAGI2, MEP1B, MID1, MORC1, MRPS11P1, MYH6, MYH7, NAG18, NF2, NHERF2, NKX2-1, NLGN1, NPAS1, NRAP, NRG1, NRP2, NRXN3, OR2H2, PADI4, PAX8, PBOV1,
PBRM1, PDAP1, PDE4DIP, PDGFRA, PDLIM5, PDX1, PHF2, PKD2L2, POLH, PRB1, PRB4, PRMT2, PTGER3, RAB27B, RBPMS, RERE, RREB1, SCAND2P, SCN2B, SCT, SEMA3B, SEPTIN4, SERPINB13, SGCA, SIX3,
SKIL, SLC11A1, SLC35E3, SMARCE1P2, SMURF1, SOX5P1, SP100, SPACA9, SPAG8, SPANXC, SPANXD, SPATA1, SPRR1A, SPSB1, SPTLC3, SSX1, SULT1C2, TACR1, TAF13, TANK, TESPA1, TF, TFAP2A, TIGD6, TJP3,
TM4SF1, TNP1, TNP2, TRO, TSPY1, TUB, UGT2B17, XCL1, XCL2, XYLB, ZBTB17, ZC3H7B, ZNF334, ZNF385D, ZNF415, ZNF440, ZNF749, ZNF81

Down in PC3 cells (3):
- GOLIM4 (golgi integral membrane protein 4)
- DSC2 (desmocollin 2)
- ASPH (aspartate beta-hydroxylase)
